# STAT3 KD HUMAN GSE42979 CREEDSID GENE 2148 UP

Organism: Homo sapiens
Source: ChEA3 benchmark signatures
Content: genes that go up after a single transcription factor is knocked out, knocked down or overexpressed (GEO study)

Genes (283):
NEAT1, GCLM, PMS2P4, CTH, METTL4, HSPA6, RAB3B, CCNF, OAS1, SLC35G2, GNAL, KHDRBS2, SELENBP1, GMCL1, LY6E, H2AJ, BCAM, PHGDH, GAN, FPGT, PCK2, CDKN1B, OSGIN1, CDH11, PTPN4,
ULK1, ABCG1, GPX2, COX20, GCLC, SLC24A2, NUPR1, GNG4, HOXA5, POLQ, PPIH, TROAP, MYLIP, ATG14, LRCH3, RBM47, CST4, H1-10, BMAL1, PPARGC1A, ACYP1, CYP3A5, CSTA, SLC1A1, ZFP36L2,
PDCD4-AS1, H2AC11, GLDC, INHBB, P3H2, MFGE8, ID2, SNHG3, CENPE, LIN37, BCL6, MREG, ARL17A, GABRE, TOP2A, NDC80, TPX2, FKBP10, H3C10, STAT4, CES1, KIF2C, DNAJB4, ATP8B1, DYRK1B,
CBX7, NR0B1, CCNG2, LGSN, SREBF1, TNNT1, CDC25B, GOT1, FKBP1B, PLK1, SAV1, PON3, RAB5C, NTRK3, ORC2, KCNN2, GSR, PDGFRL, MAP3K8, NEK2, VAV3, KIF20A, CKB, CDKN3, CEP70,
FGG, VAMP1, SNRPA, PIR, DLGAP5, PDCD4, PEG10, HSD17B11, PCOLCE, FGA, IGFBP1, VCAN, NUDT13, MUC5AC, RPS6KA5, UBE2S, CBS, GLA, PTTG3P, PIKFYVE, PPBP, CDCA3, CRIPT, AQP3, TM4SF4,
NPY1R, CYP4F3, SRGN, S100A13, DENND5B, TM4SF20, HILPDA, SERPINB7, ACSM2A, UCP2, KIF13A, KCNJ2, ANKRD36B, ACSL3, NPIPB3, DCXR, SLC12A2, HMMR, NID2, CDKN2C, SLC1A5, NCAPD2, GUSBP3, FGB, NIF3L1,
PFKFB3, ALDH3A1, TBX3, SPP1, CCND3, C5, NNMT, CENPF, LRIF1, NEIL3, ACSM3, APOLD1, GOLGA4, TLN1, ETNK1, ZNF557, PBK, AGR2, SPC25, TTK, FZD8, HJURP, PGAP1, ACOT13, FZD3,
ANTXR1, BMPR1B, GTSE1, CTDSP2, CCNG1, IFIT1, MFF, UBXN7, DLEU1, PSRC1, CDC25C, PILRB, CACNB4, CYP4F11, ABCA1, SLC17A3, CAVIN2, BCO1, H2AC25, NPM3, MACF1, EDN1, THAP10, CCNB2, INSL4,
TRMT1L, FZD7, KIF18A, PTTG1, MCTP1, NQO2, GULP1, CDADC1, DTYMK, TGFBR3, FCGBP, STK16, IGFBP2, DEFB1, GSTT1, APOD, ST8SIA4, LSM2, ASNS, OSER1, GINS4, ABCG2, RNASE4, BORA, TSPAN7,
SPAG5, MEGF9, PRTN3, CKS2, PLA2G4A, CYP24A1, KIF4A, DKK1, PSAT1, KIF14, RABL6, KCNK3, CYP26B1, CEP76, CPS1, APOBEC3B, SLC1A4, CARF, RAC3, CSNK2A2, AUH, DEPTOR, EMC9, ASPM, CCNA2,
S100P, ASMTL, PDK4, MAP2K6, ACOX2, PROSER1, CENPA, ID1, CCNB1, ATP5MC3, DHRS3, TFAP2C, FGL1, EIF4EBP1, MTUS1, ARRB2, SLC2A3, IRF9, DEPDC1, PRR11, CSTF3, MKI67, LRRC37A3, AURKA, HMOX1,
KCNA5, ARID3A, PHACTR4, CEMIP2, RPRD2, METRN, ELOVL2, MED13L
